# Arntl KO mouse GSE27079 sample 2710

Organism: Mus musculus
Source: Enrichr library Gene Perturbations from GEO
Set type: genes differentially expressed after knockdown, knockout, mutation or overexpression of the named gene
Resource: http://www.ncbi.nlm.nih.gov/geo/

Up-regulated or higher (297):
1700003E24Rik, 1700049E17Rik1, 1700091H14Rik, 3110053B16Rik, 5031410I06Rik, A530040E14Rik, Abcg2, Abhd12b, Acadl, Acp5, Acta2, Adam34, Adam8, Adgrf5, Adgrg7, Agpat3, Alad, Aldh1l1, Amotl2, Asf1b, Atp6v1g3, Aurkb, BB287469, BC080696, BC100530,
Birc5, Bub1, C1qtnf1, C87414, Ca5b, Ccl20, Ccna2, Cdc42ep3, Cdca3, Cdca5, Cdca8, Cdk1, Cdo1, Cenpw, Chn2, Chst12, Col6a1, Cpe, Crip1, Cry1, Cth, Cxcl14, Cyp4a10, D830030K20Rik, Defb1,
Depdc7, Dipk1a, Dpysl3, Dtx4, Dusp6, Ear4, Eeig1, Enpp6, Nbl1, Epgn, Esco2, Esr1, Fah, Fam234b, Fhl3, Fjx1, Fn1, G530012D18Rik, Gabrr3, Gdpd3, Gm10375, Gm10670, Gm14632, Gm14819, Gm15085,
Gm16405, Gm2888, Gm4297, Gm4567, Gm5891, Gm5941, Gm7609, Gm8050, Gm8159, Gm904, Gnb5, Got1, Gpha2, Grk3, Gsdmc, Gsdmc2, H19, H1f1, H1f5, H2ac10, H2ac18, H2ac21, H2ac23, H2ac7, H2al1m,
H2al1n, H2bc13, H2bc14, H2bc18, H2bc22, H2bc23, H2bc3, H2bc7, H2bc9, H3c10, H3c11, H3c14, H3c2, H3c3, H3c8, H4c1, H4c11, H4c14, H4c16, H4c2, H4c3, H4c4, H4c6, H4c8, H4c9,
Hbegf, Hddc3, Hdhd3, HIST1H2AP, Hmgcs2, Hpgd, Hs3st6, Ica1, Ifi47, Igf2bp2, Igfbp2, Igkc, Igkv4-59, Iigp1b, Il18r1, Impa2, Iqgap3, Irx4, Jun, Kif22, Kif2c, Ldlrad3, Leprotl1, Lgals3bp, Lgals9,
LOC100048884, Ly6c1, Ly6e, Marcks, Mastl, Mcam, Melk, Mgmt, Mgst3, Mlkl, Mmp14, Mmp3, Mrgprb2, Mrgprb3, Msantd5f10, Mthfd2, Muc15, Mug1, Mup2, Mup7, Nek7, Nfil3, Nlrp10, Nlrp4c, Npas2,
Nqo1, Nuf2, Nusap1, Obox3, Obox5, Obox7, Olfml2a, Or10ak16, Or12e13, Or14j5, Or14j6, Or52r1, Or5d40, Or5d43, Osgin1, Otulin, Pbk, Pcbd1, Pdgfc, Pglyrp4, Pla2g7, Plac9, Plekhb2, Plk1, Plxnd1,
Potefam3a, Prag1, Pramel48, Pramel50, Pramel52-ps, Pramel55, Proser2, Prxl2a, Ptgs2, Pxdc1, Pygl, Rab40b, Rassf6, Rdh12, Rerg, Rgs2, Rhox2b, Rhox2c, Rhox4d, Rhox4e, Rhox4g, Rigi, Rnase2b, Rorc, Rras2,
Rrm2, Rtp4, S1pr3, Scgb1b29, Serinc2, Serpina3b, Serpina3f, Serpina4-ps1, Shcbp1, Slc38a4, Snord115, Snord116, Sowahc, Sp110, Sp140l1, Sparc, Spc24, Spc25, Speer1m, Speer3, Spin2j, Spon2, Ssxb10, Ssxb9, Stfa1,
Tcra-V22.1, Tdpoz3, Tdpoz8, Tex15, Tex38, Tex52, Tgtp1, Thbd, Thy1, Timp2, Tlcd4, Tmem269, Tmem98, Tmsb10, Tnfrsf12a, Tnfrsf21, Trav14d-3-dv8, Trpc4, Tspo, Ttc9, Tuba8, Ubash3b, Ube2c, Vldlr, Vmn1r-ps79,
Vmn1r118, Vmn1r142, Vmn1r143, Vmn1r149, Vmn1r151, Vmn1r152, Vmn1r155, Vmn1r157, Vmn1r158, Vmn1r159, Vmn1r179, Vmn1r246, Vmn1r93, Wt1os, Zc3h12c, Zfp449, Zfp462, Zfp600, Zfp979, Zfp980, Zmat4, Zscan4b

Down-regulated or lower (303):
2310007H11Rik, 2310067E19Rik, 3010085J16Rik, 4632404H12Rik, 4632427E13Rik, 4930466F19Rik, 4930474M22Rik, 4930578G10Rik, 4931406H21Rik, 4933409K07Rik, 5830417I10Rik, 9530091C08Rik, A130014H13Rik, Aadacl2, Loricrin, Abca5, Ackr2, Adgrf2, Adh1, Agmo, Akr1e1, Alas2, Aldh4a1, Alox12, Alox5,
Aloxe3, Amy1, Ankrd12, Ankrd61, Arg1, Arrb1, Arsi, B130006D01Rik, B230325K18Rik, BC005561, BC016579, Bhlhe40, Bhlhe41, Bpgm, Camkk1, Camkv, Ccdc80, Cd2, Cd207, Cd3d, Cd3e, Cd3g, Cd52, Cd53, Cd7,
Cd74, Cd96, Cdc14b, Cdc25b, Cdsn, Cfap96, Chek1, Ciart, Clmn, Col10a1, Col12a1, Coro1a, Crabp2, Crct1, Crnde, Csf1r, Cst6, Cstad, Ctla2a, Ctla2b, Ctss, Ctsw, Cxcr6, Cyp2b10, Cyp2b19,
Cyp2g1, Cyp3a13, D7Ertd443e, Dbp, Defb15, Defb6, Dgkz, Dkkl1, Dnase1l3, E330037G11Rik, Ell3, Erich5, F630048H11Rik, F830001A07Rik, F830045P16Rik, Fa2h, Fads2b, Fam171b, Fcer1g, Flg2, Fxyd5, G530011O06Rik, Gas5, Gata3os, Gdap10,
Gem, Gm10389, GM10850, Gm12238, Gm14092, Gm20274, Gm2192, Gm3892, Gm3893, Gm5859, Gm6498, Gm973, Gnao1, Gnrh1, Gpr155, Gpr21, Gsdma, H2-Aa, H2-Ab1, Hal, Hba-a1, Hbb-b1, Hbb-bt, Hells, Hexa,
Homer2, Hpgds, Iffo2, Ifi202b, Ifi203, Ifitm6, Ifnk, Igfbp5, Il15, Il18, Insyn2a, Ints6l, Irf4, Itgae, Itk, Itpkb, Ivl, Kcnj13, Kctd4, Klf12, Klk12, Klk7, Klrb1b, Klrd1, Kprp,
Krt23, Krt79, Laptm5, Lce1a1, Lce1a2, Lce1b, Lce1c, Lce1l, Lncpint, Lonrf1, Lrrn3, Lrrtm2, Lsp1, Ly6g6c, Lyz2, Mab21l4, Malat1, Map3k12, Mapre2, Mboat2, Mir100hg, Mir103-2, Mir140, Mir186, Mir205,
Mir23a, Mir23b, Mir24-1, Mir27a, Mir27b, Mir365-1, Mir421, Mir677, Mir679, Mir9-1, Msantd2, Mss51, Mthfd1l, Mtmr11, Mtx3, Naaladl2, Nedd4, Nemp2, Ngfr, Nkg7, Nlrp1c-ps, Npr3, Npy1r, Nr1d1, Nr1d2,
Ear2, Orc1, Orm1, P2rx2, Per2, Per3, Phtf1os, Phxr4, Pla2g4f, Pnet-ps, Pnisr, Pp2d1, Ppnr, Pram1, Prdm9, Prss48, Pten, Ptprc, Rab11fip4, Rab6b, Dsc1, Rhebl1, Rnu7, Rps13, Rsad1,
Rufy2, Runx3, Scai, Scarna8, Scnn1a, Sdr16c5, Sdr9c7, Sectm1b, Serpina12, Skint10, Skint2, Skint8, Skint9, Slc16a4, Slc16a7, Slc25a27, Slc43a1, Slc6a6, Slc7a2, Slco3a1, Slf1, Snca, Sncg, Snora28, Snora3,
Snora30, Snora33, Snora41, Snora52, Snora69, Snord16a, Snord22, Snord33, Snord34, Snord35a, Snord37, Snord47, Snord49b, Snord53, Snord57, Snord87, Snrpf, Soat1, Spaca6, Spink5, Sprr4, Srgap1, Stard5, Stx19, Sytl2,
Taf1d, Tbrg3, Teddm3, Tef, Tmem253, Tmod4, Lcp1, Trat1, Trgv1, Trgv2, Trgv6, Trim12a, Trim30d, Trpm3, Tshz2, Tspan8, Usp37, Usp53, Vim, Wfdc5, Xcl1, Zbtb20, Zfp101, Zfp346, Zfp442,
Zfp934, Zfp950, Zgrf1

Study: GSE27079
